# WWTR1

Organism: Homo sapiens
Source: Enrichr library LINCS L1000 CRISPR KO Consensus Sigs
Set type: genes differentially expressed after knockdown, knockout, mutation or overexpression of the named gene
Resource: https://maayanlab.cloud/sigcom-lincs/#/Download

Up-regulated or higher (247):
ADCY2, ADGRG1, AGL, AKAP8, AKR1C3, AKR7A2, ALOX5, ANGEL2, APMAP, APPBP2, AQP1, AR, ASCL1, ASS1, ATP6AP2, ATP6V1B2, ATP9A, AVL9, B4GALT5, BRCA1, BTN3A2, CBR4, CBX3, CCDC47, CCL2,
CCNB2, CCNF, CD9, CD99, CDC25B, CDC7, CDK13, CDKN1B, CEACAM5, CENPF, CERK, CHI3L1, CLC, CLCA2, CLGN, CLU, COCH, COL1A2, COL4A5, COL4A6, CPA3, CPB1, CRIP1, CRIP2, CST7,
CTSK, CXCL13, CXCL3, CYP2A6, DCLK1, DDX11, DDX42, DEGS1, DEPP1, DERA, DHX40, DNM1L, DNMT3B, DPYD, DPYSL2, DPYSL3, DUSP22, EIF2AK1, EML3, ENO2, EPS15, ERBB2, FADS2, FAM3C, FAM8A1,
FANCL, FBXO21, FGFR3, FKBP9, FLOT2, FRZB, GANAB, GAPDH, GATA2, GDF15, GGCT, GNG10, GNPTAB, GOLGA8A, GPNMB, GRB10, GRIA2, GUSB, GZMA, HEXB, HGSNAT, HLA-G, HMGB3, HMGN4, HOPX,
IARS2, IGFBP2, IMPA2, INSM1, ITPR3, JAG1, JCHAIN, JUND, KANK2, KCNE4, KCNMB1, KCNS3, KIF11, KLHDC2, LANCL1, LAPTM4B, LBR, LCN2, LGR4, LGR5, LMO3, LPCAT1, LPGAT1, LUC7L3, MAGEB2,
MAGED1, MAOB, MAP3K4, MAP3K5, MAP7, MGST2, MGST3, MIOS, MLC1, MLPH, MMP7, MPHOSPH9, MTA1, MYH11, NAV2, NDC80, NDRG3, NEK2, NELL2, NKG7, NLGN4X, NMU, NRIP1, NSG1, NTS,
NUSAP1, NVL, OLFM1, OLFM4, OSBPL10, OXCT1, PACSIN2, PAFAH1B1, PAK1, PBXIP1, PCMTD2, PCP4, PCSK1, PDGFA, PHF20, PKIG, PLA1A, PLCB3, PLN, PLXNC1, PRF1, PRKACB, PRKAR1A, PRUNE2, PSIP1,
PTP4A3, QPCT, RAB13, RADX, RALGDS, REEP1, RERE, RHOB, RNASE2, RPA3, RRM1, RRM2, RXRA, S100A8, SAP30, SCARB2, SCN3A, SELENOP, SEMA4C, SERPING1, SIDT2, SLC16A6, SLC27A3, SLC35E2B, SLC37A4,
SLC6A8, SMARCA4, SNX10, SNX7, SORL1, SOX4, SPOCK1, SRP9, ST6GAL1, STAB1, STK26, STON1, STX3, SUN1, SVIL, SYNE2, TARDBP, TCTA, TGOLN2, THAP12, TIA1, TIMELESS, TIMP1, TMEM106B, TMSB15A,
TMX4, TOX3, TPP1, TPSAB1, TPSB2, TRAF5, TRIB2, TRIM37, TSC22D1, TSPAN7, TXNIP, USP48, USP7, VCAM1, VDAC3, VKORC1, WEE1, ZBED5, ZDHHC13, ZDHHC4, ZMIZ1, ZNF318

Down-regulated or lower (246):
SLC4A4 GATA3 UGT2B28 FOXD1 KLF4 TF CIDEC TNIP1 FAS SERPINA3 EDN1 THBS1 HLA-DPB1 ABAT IER5 RAB11FIP1 HSPD1 RGCC DKK1 TNNC1 MBD2 ZNF281 SSR3 RELB CREM
PMAIP1 HLA-DRA EMP1 STOM GPRC5A FZD6 RAB4A JAM2 IRF8 MGLL CCN1 PCDH9 TWIST1 TM4SF1 PRKAR2B KLF6 STK17A GJA1 IFI44 AZIN1 FADS3 ZBTB35 NSA2 TFRC PLIN3
BIRC3 HLA-DPA1 AZGP1 BCAR3 BLNK IFI27 OAS3 CA2 IFI44L DUSP14 IFRD2 MICB IDI1 AK2 STARD13 BOP1 NPM1 HSPA4L PLK2 LPL MYBPC1 S100A2 SDC2 SERPINA5 NDUFAF3
MLF1 TRIM22 PRNP THBS4 DEFB1 HSPA1A DACT1 NT5E MDFIC SNAI2 CTNNAL1 LRRFIP1 EIF5B NMD3 ELL2 BTG3 F3 PPP1R15A REEP5 GRPEL1 MRPL13 CD74 PEG10 FGF1 RBKS
NFKB1 SERPINB8 GPC3 SRPRB RBP4 CPM TNFRSF11B RGS10 PABPC4 HLA-DRB1 BAG3 LTF NIP7 TFPI2 PEG3 DNAJC6 STC2 PTGER4 G0S2 HOMER1 ASAP1 DNAJB4 IFIT3 CFAP20 SEC62
RPL26L1 RIPK2 SNAPC1 SLC2A10 CADM1 MT1E VEGFC ADAM12 ID3 PNO1 FBN1 MYO1B FOSL2 MFAP5 TIPARP FST IGF2BP2 TRIP6 PXDN NOP16 TSC22D2 FGB JMJD6 MYC RIOX2
EEF1D TCP1 LRRN3 MRPL18 ALB ZNF91 GSTM3 TTC1 HERC6 C1QTNF3 DNAJB1 HDGFL3 PDZD2 POSTN ISG15 HSD11B2 FHL2 RGS1 PLK3 OGFRL1 FBXL12 PPIF FILIP1L TSPYL5 GLIPR1
CIAO2B PDE4DIP CDK7 GADD45B DDX21 ME2 CCT2 FAM107A CLTB DLC1 EIF3H ATF3 SERPINB7 RRP12 NR4A1 IGF1R CSRP2 PRSS23 COL5A1 MAFF CILP ANXA3 ZMAT3 RSAD2 OASL
GRAMD2B CLIC5 NR4A2 CCN2 DUSP1 PAPSS2 FJX1 PTX3 HERC5 HSPA2 IL6ST SFRP1 EBNA1BP2 OAS1 ABHD4 RPL14 YIPF5 TNFSF10 GADD45A YRDC CCDC68 MX1 DOCK9 MS4A6A SERPINB2
OAS2 PER1 GAS6 RBMS1 GPR183 TAF9 ACAT2 AK4 HIGD1A GLT8D2 AREG OAT SLC31A2 SPATS2L NOLC1 IFIT1 ADAMTS5 CRYAB ADIPOQ FDX1 NPHS2
